Organism: Homo sapiens
Source: Enrichr library Sciplex Drug Perturbation Signatures 2025
Set type: genes differentially expressed after treatment with a drug or compound
Resource: https://jaspar.elixir.no/

Up-regulated or higher (498):
ABCA1, ABCA5, ABCC3, ABCC4, ABCD3, ABLIM1, ABTB2, ACYP2, AGAP1, AGFG1, AGO3, AGR2, AHNAK, AKAP12, AKAP8L, AKT3, ALCAM, ALDH3A2, ALDH3B1, ALG8, ALS2, ANGPTL4, ANK3, ANKFY1, ANKRD44,
ANKS1A, ANXA11, APP, ARHGAP26, ARHGEF28, ARID2, ARIH1, ARL15, ARMH3, ARSD, ASXL2, ATF6, ATL2, ATOSA, ATP2A2, ATP9A, ATXN10, AXL, BAX, BAZ2B, BBS9, BICC1, BICRAL, BMERB1, BMPR1B,
BPTF, BRD4, BTBD7, BTRC, C1D, CA12, CACNA1D, CACNA2D1, CADM2, CALCOCO2, CAMK2N1, CATSPERB, CCDC112, CCDC91, CD55, CDC42SE2, CDH17, CDK13, CDK19, CDYL, CEACAM1, CEBPZ, CEMIP2, CEP85L, CFAP44,
CHD7, CHGB, CMTM8, CNNM2, CNOT2, CNOT4, CNTN1, CNTNAP3, CNTNAP3B, COG5, COL4A4, COP1, COPA, COQ10B, COX6C, CP, CPEB4, CPM, CPNE4, CREBBP, CRIM1, CRK, CRY1, CSNK1D, CSNK2A2,
CUX1, CYB5B, CYP3A5, CYSTM1, DCAF10, DENND4A, DENND5B, DGKH, DHX30, DHX34, DHX57, DIAPH1, DIP2C, DNAH14, DOCK5, DOCK6, DOCK9, DPY19L1, DPYSL2, DSCAM, DSCAML1, DSPP, DYNC1H1, DYRK1A, EDARADD,
EFNA5, EHBP1, EIF3A, EIF3E, ELF3, EML4, ENAH, ENOSF1, ENSA, EP400, EPS8, ERBIN, ERC1, ERC2, ERN1, ERO1B, ESCO1, ESYT2, ETNK1, ETV4, EXOC6, EXT1, EYA4, EZR, FAF2,
FAM107B, FAM114A1, FAM168B, FAM193A, FBXL17, FBXO16, FBXW7, FCGBP, FEM1B, FER, FGA, FGB, FGG, FGL1, FILIP1, FLVCR1, FN1, FNBP1, FOSL1, FOXO1, FXR1, GAB2, GABARAPL1, GAREM1, GARNL3,
GBE1, GCN1, GEN1, GFPT1, GK5, GMDS, GNAS, GOLGA8B, GOLGB1, GOSR1, GPCPD1, GRAMD1A, GTF2E2, GTF2IRD2B, HACD1, HADHB, HDAC5, HEATR5A, HECW1, HERC1, HLA-E, HLCS, HMGN3, IFT81, IGF2BP2,
IGFBP3, IGFBP4, IGSF1, IGSF11, IL18, IL1RAP, IL6ST, INPP4B, INTS6, INVS, IRS2, ITFG2, ITGB5, ITPR2, JAK1, JMJD1C, KANK1, KCTD3, KDM3A, KDM5A, KIAA0319, KIF13B, KIF2A, KIFC3, KLF5,
KLF6, KLF7, KLHL5, KYNU, LAMA5, LAPTM4B, LARP4, LGALS3BP, LIMCH1, LMO7, LNX1, LONP2, LPGAT1, LPP, LRP8, LRRK2, LTBP1, MAGT1, MAML3, MAP1B, MAP2K4, MAP4K4, MAPK6, MARK3, MAST4,
MBTD1, MCEE, MED13, MED14, MFHAS1, MICU1, MINDY2, MLPH, MON2, MSI2, MTCL1, MTMR12, MUC5AC, MUC5B, MYO5A, MYO6, MYO9A, NBEA, NCEH1, NCOR1, NECTIN2, NEDD9, NFAT5, NFIB, NIPSNAP2,
NKTR, NOP53, NOVA1, NR1D2, NR2C1, NR4A1, NR4A3, NRG1, NTN4, NUMB, NUMBL, NUP210, NUP98, NVL, OPHN1, OSBP, OSBPL3, OSGIN2, P3H2, P4HB, PAPPA, PAPSS2, PCBD2, PCDH9, PCGF5,
PCMT1, PCNX4, PCSK5, PCSK7, PDE3A, PDE4D, PDE7A, PDE8A, PDK4, PDXDC1, PERP, PGK1, PHF3, PHKB, PHYKPL, PICALM, PIK3C2A, PIK3CB, PIP5K1A, PLA2G4A, PLAUR, PLCB1, PLEKHA5, PLOD2, PLPP1,
PM20D1, PMEPA1, PMM2, POF1B, POLR3A, PON2, PPFIBP1, PPIP5K2, PPP3CA, PPP4R3A, PRKAR2A, PRKN, PRPF3, PRXL2A, PSMA5, PTGR1, PTP4A2, PTPN4, PTPRF, PTPRM, RABGAP1, RALGAPA1, RANBP17, RAP1B, RAPH1,
RBM33, RBMS1, RBPMS, RC3H1, REEP3, RERE, RFX3, RHEB, RHPN2, RIN2, RIPK2, RLF, RNF19A, RNF216, RORA, RPRD1A, RPRD2, RPS6, RPS6KC1, RREB1, RUNX1, SAMD4A, SAR1A, SBF2, SCFD1,
SCN9A, SCYL2, SEC23A, SEC24D, SEC31A, SEC61A1, SEMA3A, SEMA3C, SEPTIN6, SERINC5, SETBP1, SETX, SH3D19, SH3RF1, SHLD1, SHLD2, SIRT1, SKIL, SLC12A2, SLC16A3, SLC2A3, SLC30A5, SLC35F5, SLC38A1, SLC38A2,
SLC39A11, SLC4A7, SLC71A2, SMAD2, SMARCA1, SMARCC1, SMIM14, SNAP25, SNX13, SNX6, SOCS6, SPATA17, SPPL2A, SPRED1, SRP54, SRPK2, SRSF4, ST3GAL5, STAT3, STAU1, STK39, STRN3, STXBP5, SVIL, SYNE2,
SYT1, TAF2, TAF4B, TBC1D15, TECPR2, TENT2, TFCP2, TFPI, TGFBR1, TGFBR2, THADA, THSD4, THSD7A, TM9SF3, TMEM156, TMEM263, TMEM50A, TMEM50B, TMOD3, TNFSF15, TNPO3, TNRC6B, TP53, TP63, TRIM56,
TRPC1, TSPAN14, TTC1, TTC3, TTC6, TTC7A, TTLL6, TXNDC15, TXNRD1, UBAP1, UBE2D2, UBE2E1, UBE2G2, UBE2H, UBL3, UBN2, UBTD2, UBTF, UBXN4, UNC13A, UNC5D, USP25, USP34, USP53, USP54,
USP9X, UTRN, VAV3, VCAN, VMP1, WARS1, WDR59, WSB1, XPR1, YAF2, YIPF3, YWHAG, ZBTB38, ZC3H14, ZC3H15, ZCCHC2, ZFHX3, ZFYVE9, ZKSCAN1, ZNF33B, ZNF638, ZNF644, ZNF846

Down-regulated or lower (500):
ABCC1, ABCC2, ABL2, ABTB3, ACACA, ACER3, ACOD1, ACTG1, ACTN1, ACTN4, ADAM10, ADAM9, ADCY9, AGPAT5, AHNAK2, AKAP11, AKR1B1, AKR1B10, AKR1C1, AKR1C2, AKR1C3, ALDH1A1, ALDH3A1, ALDH7A1, ANKRD17,
ANKS3, ANP32B, ANXA1, ANXA2, AP2A2, AP2B1, AP3M1, APRT, APTX, ARHGAP11B, ARHGAP24, ARHGAP35, ASAP1, ASCC3, ASH1L, ASPH, ASPM, ATAD2, ATAD5, ATM, ATP5F1B, ATP6V0A1, ATRAID, ATXN2, AUP1,
AVPI1, B4GALT5, BAZ1B, BCL2L1, BICD1, BIRC5, BIRC6, BLVRB, BRCA1, BRCA2, BRI3BP, BRIP1, CADM1, CALD1, CAMK2D, CAMSAP1, CAPNS1, CARMIL1, CAVIN1, CCDC88A, CCND1, CCNI, CCT3, CDC42BPB, CDC42EP4,
CEACAM6, CENPE, CENPF, CENPK, CENPP, CFH, CHCHD3, CHD4, CHD8, CHLSN, CHN1, CKAP5, CLASP1, CLASP2, CLIP2, CLPTM1, CLU, CNKSR3, CNOT9, COL27A1, CORO1C, COX8A, CPSF3, CREB1, CRTC1,
CSE1L, CSTF3, CTSD, CYRIB, DBF4B, DBT, DCAF7, DCBLD2, DDX24, DFFA, DGLUCY, DHDDS, DIAPH2, DMXL2, DNA2, DNAJC22, DNM2, DOCK10, DST, DTL, DTNB, ECI1, ECT2, EDF1, EIF3H,
EIF4G2, EIF5AL1, EIF5B, ELF2, ENO1, EP300, EPB41L4A, EPC1, EPHX1, ERH, ERICH1, ETF1, ETHE1, FADS2, FAF1, FAM168A, FAM50A, FANCA, FANCI, FBXL2, FBXO11, FBXO17, FLNA, FLNB, FMN1,
FNBP4, FOXK2, FRMD5, FTH1, FTL, FTO, FUT8, FXYD5, G3BP2, GAPDH, GCLC, GCLM, GDI2, GINS1, GLIS3, GNB1, GOLM1, GPR135, GPS2, GPX2, GRAMD1B, GRB2, GRIN2B, GSPT1, GTF2IRD1,
H3-3B, HDAC8, HDLBP, HEATR1, HECTD4, HERC2, HGD, HIF1A, HIPK2, HM13, HMGB1, HNRNPA1, HNRNPC, HNRNPU, HSP90AA1, HSP90B1, HSPA4, HSPA5, IGBP1, IGF1R, ILF3, ILRUN, IMMP2L, IQGAP1, IQSEC2,
ITGB1, ITSN2, JUP, KANK2, KANSL1, KATNBL1, KDELR1, KDM2A, KDM4C, KHSRP, KIAA1191, KIAA1958, KIF11, KIF14, KIF20B, KLHDC4, KMT2A, KMT2C, KNTC1, KPNA6, KPNB1, KRT18, KRT7, KRT8, KRT81,
KTN1, LAMB1, LARP1, LATS1, LGALS12, LIMS1, LLGL2, LMNA, LMNB1, LPCAT3, LRIF1, LRPPRC, LURAP1L, MACF1, MAN2C1, MAP3K1, MAP7, MCM10, MCM3AP, MCM4, MCM8, MEIS2, METAP2, METTL15, MGST1,
MINK1, MKI67, MORC4, MORF4L1, MPP2, MRPL13, MRPS27, MRPS34, MRRF, MUSK, MYLK, MYO18A, MYO1E, NAA50, NAMPT, NCAPD2, NCOA2, NCOR2, NDUFS5, NDUFS8, NEDD4, NEMF, NF1, NFATC2IP, NIPSNAP1,
NLK, NOL11, NOP56, NPAS2, NPM1, NQO1, NRBP1, NRCAM, NRDC, NRIP1, NRP1, NRP2, NSD1, NUCKS1, OLA1, OSBPL10, PALS1, PARD3, PARD3B, PARN, PARPBP, PCDHB16, PCSK6, PDE10A, PDE7B,
PDIA5, PDLIM5, PFN1, PHGDH, PKD1, PKM, PLCH1, PLEKHA6, PLS1, POLA1, POLE2, POLR1A, POM121, PON3, POTEF, PPP1R12A, PRC1, PRDX1, PRIM2, PRKAR1B, PRKD2, PRKDC, PROC, PRR11, PSMD12,
PTGES2, PTGES3, PTMA, PTPRA, PTPRG, PTPRJ, PYGB, RAB10, RAB35, RABEP1, RAD51B, RAD9A, RALY, RANBP10, RBFOX2, RBFOX3, RBL1, RBM47, REPS1, RFWD3, RIMKLB, RNASE1, RND1, RNF103-CHMP3, RNF213,
RNF34, RNF43, RNFT2, RNGTT, RPL19, RPL3, RPL37A, RPL4, RPL8, RPLP1, RPLP2, RPS14, RPS15, RPS17, RPS19, RPS23, RPS29, RPSA, RTN4, S100A10, S100A4, S100A6, SAE1, SCD, SCLT1,
SEPTIN7, SEPTIN9, SERPINE1, SET, SETD2, SETD5, SF3B3, SFT2D2, SFTPA2, SFXN4, SH3PXD2B, SHMT1, SIN3A, SIPA1L3, SKIC8, SLC1A5, SLC35F3, SLC38A6, SLC7A11, SLC7A5, SLCO3A1, SLTM, SMC3, SMC4, SMG1,
SMYD3, SNRPB, SNX14, SON, SPTBN1, SQSTM1, SREBF2, SRGAP1, SRRM2, SSBP1, SSH2, STAG2, STIL, STK32B, STX8, SUGCT, SYMPK, TAF1, TAF15, TBC1D5, TBCD, TCERG1, TCOF1, TEAD1, TESC,
TFDP2, TGFBR3, TGOLN2, THRB, TIAL1, TKT, TLN1, TM7SF3, TM9SF4, TMCC1, TMED3, TMPO, TMSB10, TNPO1, TNS3, TOP2A, TOPBP1, TPI1, TPM3, TPR, TPX2, TRAM1, TRAPPC10, TRIM24, TSR1,
TTL, TUBA1B, TUBB, TUBD1, UBA2, UBC, UBE2E2, UBE2G1, UBE4A, UBL4A, UBN1, UCK2, UMPS, URI1, USP39, USP4, USP8, UVRAG, VCL, VDAC1, VPS13A, VPS13C, VPS53, VPS72, VTI1A,
WDHD1, WDR62, WDR82, WNT7B, WWC1, WWOX, XPNPEP3, XPO1, XRCC6, YWHAB, YWHAE, ZEB1, ZFAND3, ZFX, ZMYM2, ZMYND11, ZNF146, ZNF346, ZNF518A, ZNF609, ZNF652, ZNFX1, ZNRF3, ZRANB3, ZSWIM6

Gene list: A549 AURORA A INHIBITOR I 1ΜM 72H
